Experiment: STAT6 KD HUMAN GSE50588 CREEDSID GENE 2805 DOWN
Species: Homo sapiens
Database: ChEA3 benchmark signatures
Content: genes that go down after a single transcription factor is knocked out, knocked down or overexpressed (GEO study)

Genes (291):
RMDN3, PLOD2, PAK6, SLC2A1, NTPCR, HIGD1A, TK1, BBS7, ANGPTL6, PTAFR, SNORD13, RNF145, VPS37A, SKA2, PRKCH, DRC4, NDRG3, SNORA73B, TSPYL1, DNAJC1, C1RL-AS1, DRC9, RNASEH2C, PTGR1, ATP5MG,
CAMK1, GCHFR, CBY1, S1PR4, DNASE1L1, INO80E, FKBP3, CDCA8, TENT5A, HAGH, AVPI1, ZNF106, ZNF580, GLS2, RLN1, LINC01479, NEK2, VGLL4, IFNA21, DUSP6, CCNB1, CLIC6, NELFE, TM7SF2, AK6,
BLMH, PBK, LSM3, CNBP, CENPF, S100A14, DUT, DSCC1, HILPDA, CLTC, PYCR1, NTAN1, RHPN2, PPP1R35, ACYP1, MYH10, ASB8, TMEM183A, SALL2, ARL6IP1, PPIB, HDHD2, PDIA3P1, ATP13A3, PAGR1,
NRK, GSR, CDKN3, NRGN, SDHA, CRTAP, TIAL1, FHL2, PITX1, TSEN34, SNHG7, HES6, CCN2, ANKRD28, RAD51, DNAJC14, DHRS1, LSM6, TMEM91, CEL, NAA80, KDM4A, LIPT1, RLN2, HEATR5B,
FAIM, TBX15, IRF8, DEPDC1B, LMO4, CMBL, ACOT4, SPAST, STAT3, BABAM1, TGDS, UBP1, POFUT4, CCNF, CEP20, SNF8, ANXA4, SHISA5, LSP1, DDIT4, SRSF7, SECISBP2, NUSAP1, ACTA2, TYMS,
HEBP2, COPS8, MED30, EGR1, POLE, DIAPH3, MIS18BP1, APPL1, H1-10, SLFN11, ANG, CAMSAP2, TMEM101, NELFA, APAF1, SPRY1, CPOX, ARRDC3, SCOC, MINDY1, CCNJ, LYPD6B, ABCC9, SAC3D1, PARP16,
PIGV, SMARCA5, MEF2A, KDM3A, GPAA1, DGCR6, DCAF15, BMPR2, EXTL3, RNF38, CCDC136, WSB2, CARD8, EGR3, LEO1, TPI1, WAPL, ZMAT3, RLF, CEP55, ANAPC13, TMT1A, INTS8, SNORA28, PRF1,
PLXNB2, MDM2, DCXR, BCL2L2, PABIR2, CSNK1G2, PPM1A, BSG, TP53, FGGY, CEP128, HAT1, CCNA2, NUCKS1, EBP, BANF1, REC8, ICE2, NFATC2IP, EFNA4, HOXC4, CCNY, ASPM, ADM, HCG4,
PRIM1, OS9, NSMCE3, STIM1, PHF13, RNF214, GHDC, MIR599, PEX6, CCAR2, LEPROTL1, SMG9, IMPA2, RAD54L2, HMGCS1, HOXB2, CNPPD1, TMED4, WFDC2, MYLIP, ZFAND1, PLEKHA2, HOXB5, NUF2, CDC25C,
COPS7A, CMKLR2, SNORA12, LSM5, DOCK8, CENPW, SIGMAR1, PPME1, LDLR, URM1, FAT1, CDKN2D, HPSE, MBD1, CDC25B, NFIL3, TYMSOS, PTRH2, BPNT1, RNF113A, NUDT18, UBL4A, TSNAX, ANKRD37, TOP2A,
NUDT1, GPT2, E2F2, SERP1, UGT2B17, HIBCH, MND1, IPO5, TMSB15B, NEMP1, SEC62, LRBA, MYF6, TSHZ1, ADI1, TRIM33, CCDC34, BAX, CAPN1, STAT6, FANCD2, HACD2, SSH2, ANKRD52, TMEM160,
SLC1A1, WNT10A, RIDA, GAMT, FADS1, PLXDC2, CHSY1, CNOT8, RO60, RTN3, HNRNPA3, PPDPF, MRPL47, CFAP20, MBIP, SLC25A1
